# ZNF227

Organism: Homo sapiens
Source: CM4AI KOLF21J CRISPRi Gene Perturbation Atlas, Harmonizome

Up-regulated genes (248):
A1CF, ABHD1, ABTB1, ACKR2, ACOD1, AKAP10, ALDH2, ALG3, ANKRD62, ANKRD7, ANKS4B, APOA1, APOBEC3H, APOL6, ARHGEF15, ASB11, ASCL1, AWAT1, BARX2, BCL2L15, BHMT2, BTLA, BTN3A3, BTNL8, C19orf38,
C19orf67, C1orf35, C1QL2, C1QTNF9, C4orf17, C7orf33, C8orf89, CAMK2A, CAPN3, CARD18, CBX8, CCNA1, CD226, CD79A, CDK5RAP1, CELF6, CFHR5, CGB7, CHCHD2, CHRNA6, CHST5, CIMAP1B, CLCF1, CLEC4C, CLEC6A,
CPHXL, CRYGN, CRYZ, CSAG2, CTXND2, CX3CL1, CX3CR1, CXorf49C, CXorf58, DAW1, DCTN3, DEFB131B, DLX3, DMP1, DRC11L, DRC7, DSG1, DSPP, EBLN1, EFHB, ERLIN1, ESPNL, ETV7, FAM163A, FAM43A,
FGF10, FOXC2, GABRA4, GABRQ, GAD2, GALNTL5, GCGR, GLT1D1, GOLGA8R, GPR55, GRAP, GTF2A1L, H2AZ2, HAL, HAO2, HBA1, HBE1, HBZ, HCRTR1, HHEX, HPX, HTR3C, HTR3E, IL16, IL17B,
INSRR, INTS10, IQANK1, ITSN1, IZUMO1, KCNA2, KCNC2, KCNG4, KCNH3, KISS1, KLHL6, KLRF1, KY, LAMP5, LCN15, LCN8, LDB3, LGSN, LMX1B, LOC124903372, LTB4R2, LY6G5C, LY9, MACROH2A1, MAG,
MAP3K19, METTL2A, MISP, MPP4, MRPL28, MSR1, MYO1G, NADSYN1, NAGS, NBPF10, NDUFA3, NEFH, NEUROD4, NGB, NHLH1, NPM1, NR2F2, OR2B6, OR5V1, OTC, OTUD6A, PAIP1, PARP3, PATE4, PAX9,
PCDHB10, PCDHGA4, PDE6C, PFDN2, PIGZ, PIWIL1, PLA2G5, PLAAT4, PLGLB1, PLK4, PMEPA1, PMP2, PRB3, PRG2, PRM1, PRODH, PRSS54, PSD2, PTGFR, PTGIR, RAB44, RAB5IF, RBMS3, RETREG1, RFX4,
RIPPLY3, RTBDN, RTN4RL2, S100A5, SELE, SERPINA11, SERPINE1, SERTAD3, SGPP2, SHOX, SHROOM2, SIX1, SLC10A5, SLC25A31, SLC25A45, SLC6A4, SMIM28, SMIM35, SMIM43, SMPX, SNED1, SPAAR, SPAG5, SPEM1, SQLE,
SRL, SRSF7, SSTR5, ST18, SULT1A4, SYT10, TAF9B, TBPL2, TDRD1, TDRD10, TEX29, TFEC, THAP3, THBS4, THNSL1, TLR10, TLR6, TLR8, TMEM101, TMEM176A, TMEM204, TMEM213, TMPRSS15, TNFRSF19, TOPAZ1,
TRIM37, TRPV6, UCP3, ULBP1, UNC13C, UNC45B, UNC5CL, VEGFD, VPS29, VWF, WBP2NL, WDR54, WFDC6, WSCD1, ZAR1L, ZC3H11A, ZFP41, ZFP90, ZNF467, ZNF534, ZNF688, ZNF705D, ZNF749
